# NES144 Changed Genes In Cerebellum Of 4 Mon A39 HD Mice GSE3248

Organism: Homo sapiens
Source: Enrichr library HDSigDB Human 2021
Set type: gene signatures collected for Huntington's disease research
Resource: https://www.hdinhd.org/

Genes (46):
ALCAM, ALDOC, ATL2, ATP2A2, ATP2A3, BASP1, BTG1, CA8, CALB1, CALB2, CBX4, CDKN1C, CIDEA, COL18A1, EOMES, FAM107B, FAM117A, GAD1, HOMER3, HSPA2, IGFBP5, INPP5A, ITPR1, KALRN, KCNMA1,
KCTD12, KITLG, MARCKS, MMP17, MOGAT2, NAB2, NEUROD1, NR4A2, NSG1, PCP4, PLP1, PPP1R17, PSME1, RGS8, RPL37, SNRK, TMEM119, UCHL1, WASHC2A, WASHC2C, YWHAH

Study: GSE3248
